Organism: Homo sapiens
Source: PTMsigDB
Category: sites that change under a treatment, curated by PhosphoSitePlus

Proteins with sites that go up (3):
- CREB1 (cAMP responsive element binding protein 1): S133 up; PMID 14645681, 7876182, 15454081, 20128810
- PPP1R12A (protein phosphatase 1 regulatory subunit 12A): T696 up; T853 up; PMID 12919947, 17110524, 16421202
- PTK2B (protein tyrosine kinase 2 beta): Y402 up; PMID 15166227, 22802128

Proteins with sites that go down (1):
- AKT1 (AKT serine/threonine kinase 1): S473 down; PMID 15799972, 16987514

Signature: DEPOLARIZATION
